BC-09-JG96_10uM
Homo sapiens, Harmonizome dataset NIBR DRUG-seq U2OS MoA Box Gene Expression Profiles

Dose=10uM, Cgs 23885, Lipoxygenase Inhibitors;Non-Steroidal Antiinflammatory Drugs targeting ALOX5 (Novartis, 131820)

Link: https://pubchem.ncbi.nlm.nih.gov/compound/131820
Set type: drug perturbation
Association: gene-drug perturbation associations by differential expression of gene following drug perturbation
Measurement: gene expression by RNA-seq

Increased expression (199):
MMP9, TIMP1, KISS1, ATP6V0B, TGM2, ID3, MT2A, HMGA1, SAA2, HRNR, PFN1, RPLP2, SELENOM, CTSB, SPHK1, MFSD2B, ITGB5, SSR4, FN1, CD59, RPS5, TNIP1, FAU, UBA52, RANGAP1,
ITPA, ETV4, HDAC5, IL4I1, RPS21, CSF2, IL32, LSM7, EFHD2, GUK1, LINC02762, SDC4, RHOC, SCG5, FXYD5, MVP, LGALS1, RPS15, CD63, RPL18A, UBC, AMDHD2, RPL35, PSMD2, SERPINA1,
TNFRSF12A, NNMT, TMEM205, TMEM208, TSPAN4, CTSS, ZNHIT1, UPP1, SCAMP3, CIB1, ARPC4-TTLL3, MFSD12, FKBP1A, PLPP2, NDUFS7, TRAF1, SLC25A37, SAA2-SAA4, RPS9, TMEM132A, LAMC2, KCTD11, TM4SF1, MYL2, ITGA2,
SSR3, TSPO, C3, HGS, WDR45, ZNRD2, RPS29, GET3, GSTO1, ID1, UQCR11, MYDGF, RPL18, SEMA7A, ROBO4, VPS28, RPL28, CSNK1E, IFITM3, MCRIP1, AGTRAP, BIK, UBB, TMSB10, BSG,
RPS25, PHC2, PSME2, COX5B, RELB, MRPL41, ATP5MC1, WDR54, CATSPER1, PPIB, PRDX5, NDUFB7, ARHGAP22, NFKBIA, PLEC, ROMO1, AUP1, GADD45GIP1, CENPX, ALPL, PLAU, PLAUR, POLR2I, EEF1AKMT4, RPS11,
PHPT1, EIF4EBP1, BAX, ARPC1B, AP2S1, IFI27L2, TSTD1, MBOAT7, PSMB3, SPNS1, C12orf57, UROD, GPR176, DDX41, APOBEC3B, PTRH1, POLR2L, S100A9, RNF145, ETNK2, NPC2, SLAMF9, BOLA2B, NHP2, ETV5,
ELOB, TMEM160, METTL26, MICOS13, LTB, CTSA, APRT, ELF3, CALR, ADGRE1, XIRP1, SQSTM1, RPL36, CCDC85B, SOD2, SYTL3, GALE, RPL38, ABHD14A-ACY1, NDUFA11, UQCRQ, FOSL1, NFKB2, TMEM109, DNMBP,
SNRPD2, MSX1, SEMA4A, RPS4X, SLC3A2, LRRC8A, RXRB, RPLP1, PHB2, PSMG3, RNASEH2C, PI3, MFGE8, SRPX, ITGA3, VGF, TMEM258, ISG15, EIF3G, SERPINB2, NPDC1, TIMM10, OXLD1, COX6B1

Decreased expression (201):
TMSB4X, CLPTM1L, TPM1, S100A10, PDLIM1, KRT17, SNAPC1, PFDN1, CPA4, MAGED1, PCLO, TUFT1, TRIM58, SSC4D, MARCKSL1, KRT80, GSTM4, FSTL1, ALOX5, SPARC, CLU, TUBB2A, NPPB, HSPB1, KRT75,
RAB11FIP4, EDN2, MOB3B, ACKR3, TIMP3, MAB21L4, CRABP2, GLIPR2, ADGRG1, COL1A1, SOX4, TAGLN, SEMA3B, RAB11FIP1, FSCN1, AP1M2, RNF187, ERG28, MDK, TNNI3, TRIM16, FHL2, AKIP1, P3H2, REXO2,
GP6, DUSP12, METRNL, SMIM29, RHOB, GSN, HAPLN1, COL16A1, BMP4, EID1, CAVIN1, CRYAB, HNRNPDL, CTSL, CSRP2, DHRS2, FTL, SUMO2, FOXS1, UCP2, PKIB, CSDE1, GADD45B, BOD1, MYL9,
FLOT1, FBXO2, NDN, SDC2, CYB5A, CNN1, STMN1, PLEKHG3, HNRNPD, MTHFD2, ADGRD1, DOLK, EEF1A1, LOXL1, RHOBTB3, ANKRD2, MTMR3, TMEM37, CXCL14, RAB7B, NEURL1B, GLS2, CALB2, GNAL, LMCD1,
SH3BP5, DDX1, RBM15B, NCOR1, CBX1, SHOC1, TK1, ELAVL1, TCP11L1, YBX3, SLC12A7, ARL6IP1, CXADR, PITPNB, SPIRE2, HS6ST1, CNN3, CRMP1, HP1BP3, APLP1, YME1L1, ZNF703, FKBP1B, CLDN4, TPGS2,
CS, OLFML3, CCNB1IP1, PDLIM2, CASP6, PHLDB2, FOXO6, PCBP4, TARDBP, BABAM2, UBL4A, ANXA2, CCND2, TRIR, RBM3, NF2, SNRPN, MYT1, DNAJB2, TENT5B, PROSER2, HMGB2, TUBB2B, TMEM200C, GLI2,
TCEAL6, ZNF260, UBAC1, DHDH, RIC1, UAP1L1, TMEM98, RHPN2, GLCE, NIPSNAP1, TRNT1, KREMEN2, DNAJC30, ASPHD2, AUTS2, ESYT1, ASIC1, RRP1B, USP22, KIF20A, POMZP3, MRFAP1, HNRNPA0, PGM1, ANXA5,
FOLR2, PCBP1, SYNPO, BLOC1S6, TM7SF3, SGPL1, NME4, CMC4, FDFT1, AMPH, TNNT1, JUND, LAMA5, LOXL4, PIGS, RAB20, RTL8C, GTF2A2, USP3, UBTD2, ALPP, RAB32, PDXK, PPP1R26, C12orf75,
SCAF4
